Organism: Homo sapiens
Source: Harmonizome dataset NIBR DRUG-seq U2OS MoA Box Gene Expression Profiles
Set type: drug perturbation
Association: gene-drug perturbation associations by differential expression of gene following drug perturbation
Measurement: gene expression by RNA-seq

Increased expression (3):
- RPS15A (ribosomal protein S15a)
- RPL23 (ribosomal protein L23)
- RACK1 (receptor for activated C kinase 1)

Decreased expression (31):
REXO4 NLRP2B CRELD2 CAMK2N2 FLNB TAX1BP1 QDPR WDR6 NES HEBP1 STAT3 RHOC CSTF2 NEIL2 APBA3 GRIPAP1 GPKOW PRADC1 FKBP4 DHRS2 UBAC2 AMDHD2 NLRX1 HEXIM1 METTL1
IRF3 PSENEN NCAPD2 DPEP3 HES6 SNAP47

Gene list: AA-18-BW97_0.01uM
Dose=0.01uM, Phentolamine, alpha-Adrenoceptor Antagonists targeting ADRA1B (Novartis, 5775)
Link: https://pubchem.ncbi.nlm.nih.gov/compound/5775
